Organism: Homo sapiens
Source: Harmonizome dataset LINCS L1000 CMAP CRISPR Knockout Consensus Signatures
Set type: gene perturbation
Association: gene-gene associations by differential expression of gene A following perturbation of gene B
Measurement: gene expression by L1000 assay

Increased expression (250):
HSPB1, XIC, METRN, PDE8B, SCD5, LMO3, EREG, IKBKE, AREG, RHOB, ARHGDIB, PEG3, TPD52L1, LPAR6, SCGB2A1, PCSK1, SMC1A, OPHN1, PCP4, CLEC2B, SNAP25, CA12, DUOX2, GPRC5A, TPM4,
HHEX, ADORA2B, CASP10, MPO, CHP1, DHRS3, FZD6, ID3, CAMK2N1, SLC5A6, CERT1, CTSZ, MPZL2, DLK1, DUSP4, PLPP3, NPTX2, DUSP1, FOXE1, IPO7, SCN3A, SAT1, MALL, CD200, HIRA,
NRCAM, F2RL1, CD14, CTSS, ITM2A, GASK1B, PTP4A1, TSHR, CHGB, ESR1, EMP1, RAD23B, NKX2-1, ALDH1A1, SLC2A3, ITGA6, ABCG2, LYN, CD9, SERPINA3, IGSF1, MYOF, NEBL, FHL1, FXYD5,
MGP, GTPBP8, ATF3, B4GALT6, SORBS2, TRAF3IP2, ACOX2, EIF5, RMND1, TYMS, SNX7, MYBPC1, NQO1, ADM, EDN3, SLN, KRT15, IFNAR1, RFTN1, CXADR, NT5E, FDX1, PLCB1, LGALS13, CLCA4,
RIOK3, TG, HEBP2, NPM1, HIPK3, PLEK2, RGCC, RCBTB2, PPID, PLIN3, PELI1, KCNMB1, ISG20, AP1S2, KDM6A, GABRA5, PON3, APOA2, NOX1, MED6, EIF5A, RGS10, PUDP, PTBP3, RPS6KA3,
BAX, GNA14, SERPINA1, ZNF430, LAIR1, IRF6, ITPR1, SLC38A2, ENC1, NME4, CDC42, TCF7, YWHAB, H1-2, CD163, CD164, PDP1, DKK1, ZNF277, HACD1, ELAVL4, ZBTB38, ZNF665, FN1, CALM3,
GNA13, SPRR3, CCN2, FNDC3B, AP1S1, SVIL, RSL24D1, NTRK2, GNAI3, SINHCAF, QRSL1, ITIH2, PERP, PRNP, GABRP, ZFAND5, SPAG1, ZNF264, STOM, DDR2, AZIN1, PLIN2, JUN, DSG3, IL6ST,
MAP7, AHSG, PCYOX1, TGIF1, P2RX5, TVP23B, NDFIP1, RPL14, ZNF91, ALDH3A2, PRTN3, CYTL1, EBAG9, JAG1, ADGRE1, ZFP36, FCGBP, TNFAIP8, IGLL1, SCNN1A, MYB, CANX, MAL, TCTN2, ALOX5AP,
PRRX1, MOB4, ORM1, PPP6C, TLK2, PRKCQ, ERG, RXYLT1, YWHAH, CD52, RDX, ADAM9, GAD2, CRK, NUDT9, TRAM1, HSPA5, CDK2AP1, MEN1, CNIH1, MB, CHD7, KPNA4, EGLN1, PDE4B,
AKIRIN1, CYP1A2, TMEM230, DLST, CDH3, GYPC, NPM3, SHB, GUSBP3, CD48, MSX1, PBX3, SV2A, RTCA, FGFBP1, KLF9, MYOZ2, MS4A12, MRPS28, DUOX1, SLIT1, ASCL1, PLN, S100A7, IFNGR1

Decreased expression (250):
ADO, RPS4Y1, HMGCS1, TSPAN8, EIF1AY, KDM5D, RNF167, VCAM1, BASP1, CXCL14, DEFB1, MMP1, TIMM22, GREM1, ANPEP, FGFR3, PRDX2, RUNX3, ZCCHC24, S100A4, SPINK1, GSTM3, ZEB2, CCL18, AKR7A2,
EGR2, DDX3Y, SERPINE2, PLAT, TNFAIP2, GATM, UCHL1, ADIRF, CSTF2T, PDGFRA, DNAJA3, BICC1, WNT5A, ANK2, CRISPLD2, MEIS1, LGALS1, ACOT7, KRT17, ALDOB, MOK, TIMM17B, MAF, COL14A1, EVC,
TXLNA, NHS, MYBL1, XPO7, SEMA5A, TMSB15A, TJP2, SLC20A1, PLAAT3, SULT1C2, LHFPL6, IFI6, GPR137B, LPAR1, GAS1, CHN1, PBLD, PPIF, SERPINI1, PLXNB2, GSTT1, SLC7A8, PHGDH, NDUFV1, ADAMTS1,
BST2, SEPHS2, ACADVL, SERPINB6, ERI2, PRF1, PDZK1IP1, XPNPEP1, SLC46A3, CPS1, PAN2, PLXNA1, BNIP3, IMPA2, BTK, G0S2, GPNMB, PCOLCE, MYO1F, SEL1L3, SKP2, C1R, CCL21, FMO1, DCP2,
PCSK6, AP2M1, FCGR3B, ATG2A, SLC36A1, SECISBP2L, MFAP3L, SLC25A1, SORD, LPCAT1, MSMO1, CCL13, ASNS, THY1, GSTP1, NRBF2, DEGS1, MAP4K4, S100A10, CXCL2, TNFAIP6, AKR1B1, QPRT, OGDHL, FSTL1,
HSD11B1, DAB2, ADD1, DACH1, CDKN2A, BMI1, DROSHA, KANK2, TST, FBLN1, SLC3A1, MARCHF8, SMARCA4, COL16A1, WDTC1, SLC25A11, KIF13B, METTL17, CTSK, CXCL6, NPTX1, POGLUT2, OBSL1, FDPS, NOTCH2NLA,
FXYD2, CDCA4, PDLIM2, SLC75A1, CDR2L, SLC2A10, TTC38, HLTF, ADCY7, NAV3, AQP3, CEBPA, JCHAIN, DHCR24, CDIPT, PDLIM4, MAMLD1, HSD17B2, IL17RB, DDX11, PKM, PRKCZ, TGFBI, MAEA, FKBP11,
DCN, VKORC1, CCL4, DACT1, SLC4A4, ARMCX6, PROM1, IGF1, C1orf115, EGFL6, NAB1, NEAT1, SIDT2, TATDN2, GOLGA8A, GATA2, PFKL, FKBP9, INHBB, KLC1, DHRS1, IFI27, PFKM, PLXNC1, TRAPPC4,
UBR4, TWIST1, SLC7A1, NUP85, ARHGAP19, RNF5, TACC3, BCAT2, CSRP2, JRKL, IQSEC1, SHLD2, CP, COLEC12, CCL19, HK1, GJB1, EFEMP1, MGAT2, AKR7A3, SFXN3, TIMP1, PFKP, EVL, ANOS1,
CHN2, STC1, ID4, PRKD3, PITPNA, CFB, BABAM1, ACP5, BEX3, TMEM176B, ECI2, TRIO, KAZN, RGL1, GGCT, KAT2B, PLK1, CDH11, CTSL, GSTT2, ADRA2A, NMU, CUTA, LGALS3, MCOLN1

Gene set: ADORA2A
adenosine A2a receptor. This gene encodes a member of the guanine nucleotide-binding protein (G protein)-coupled receptor (GPCR) superfamily, which is subdivided into classes and subtypes. The receptors are seven-pass transmembrane proteins that respond to extracellular cues and activate intracellular signal transduction pathways. This protein, an adenosine receptor of A2A subtype, uses adenosine as the preferred endogenous agonist and preferentially interacts with the G(s) and G(olf) family of G proteins to increase intracellular cAMP levels. It plays an important role in many biological functions, such as cardiac rhythm and circulation, cerebral and renal blood flow, immune function, pain regulation, and sleep. It has been implicated in pathophysiological conditions such as inflammatory diseases and neurodegenerative disorders. Alternative splicing results in multiple transcript variants. A read-through transcript composed of the upstream SPECC1L (sperm antigen with calponin homology and coiled-coil domains 1-like) and ADORA2A (adenosine A2a receptor) gene sequence has been identified, but it is thought to be non-coding. [provided by RefSeq, Jun 2013] (NCBI Entrez Gene Database, 135)
Link: https://ncbi.nlm.nih.gov/gene/135
